# Cell-essential genes in SCC-9

Organism: Homo sapiens
Source: BioGRID ORCS
Library: Human Improved Genome-wide Knockout CRISPR Library (CRISPRn, knockout, Cas9)
Format: Pool, negative selection
Genes scored: 17997
Analysis: MaGeCK
Hit criterion: Score.3 (FDR) < 0.05
Study: Chai AWY (2020), PMID 32990596

Authors screened for genes whose KO resulted in decreased fitness in this oral squamous carcinoma cell line

Hits (961):
BRF1, POLR2B, PSMB5, POLR2H, AURKB, SPC24, UBE2I, PSMG4, NCAPG, GPX4, SNRPD3, PUF60, RPL13, CRCP, MED27, FAU, ADAR, BUB3, POLD1, SMG6, SMC6, RUVBL2, RPS23, SF3B3, SF3B6,
SF1, CCT8, TRNT1, SMU1, POLR2A, NCBP2, PLK1, RPL23, SNRPD1, CTDP1, DHDDS, CDC37, NSF, ALG2, SNRPF, SF3B5, PRPF19, THOC2, IMP3, STN1, CKAP5, RPS19, PSMD11, ESPL1, RPS8,
PCID2, CNOT3, RPL10A, GPN2, ELL, SOD1, RRM1, DTL, PPIL2, ATP2A2, PSMA6, POLR2F, WEE1, DNM2, EIF4A3, UBA52, AP2S1, VMP1, EIF1AX, RPA3, COPB2, PHB2, MED6, FNTA, RPL11,
RPL36, GINS2, ARPC4, ARL2, CDC16, SUPT16H, UFD1, ANKLE2, NAA50, CDK1, NEDD1, KATNB1, UXT, ISCU, GINS1, NAPA, RPS20, EIF3B, USP18, RINT1, SARS1, GSPT1, CDC27, RFC5, GAPDH,
NOP16, TUT1, PSMA2, NUDT21, SUPT5H, RPAP1, MCM2, UBE2M, LSM4, CENPA, POLR2G, PSMC3, GINS4, SPDL1, AQR, TUBB4B, EIF3D, DYNLRB1, MDN1, PPP2CA, DBR1, POLR1F, INTS11, MCM7, TRAPPC8,
NCAPD2, YAE1, GTF2B, POLR3A, DYNC1H1, SART3, RAN, HAUS6, RACGAP1, CCT7, WDR77, RANGAP1, SNRNP25, TPI1, CCT3, SNW1, PRIM1, TRMT112, ANAPC10, RBM25, INTS9, TONSL, SEC13, ATP6V1A, WDR33,
SRP54, QARS1, PREB, USP5, NCAPG2, DDX47, RBMX, CHMP6, NSL1, UBL5, RHEB, CFAP298, PSMD6, PSMA7, NAT10, RPS11, NUP85, YAP1, CDT1, PRPF31, ATP6V1B2, TANGO6, CCT4, VPS28, FARSA,
RAD51, HNRNPL, GTF2A2, POLR2E, YRDC, USPL1, NOP56, ECD, LTO1, ACTL6A, CMTR1, CSE1L, EEF2, TMED10, PRPF38A, SRSF1, CDC20, RACK1, TXNL4A, UBE3D, AARS1, POLR2I, COPA, LRR1, CCNA2,
SPCS3, RCC1, TTC27, NOP58, PFDN5, H2BC9, U2AF2, OSGEP, ZNF207, ANAPC2, SRBD1, SRSF2, ATP6V0C, RPL27A, CMPK1, RPA1, CDC23, TSR2, DDX20, EIF2B2, VPS4B, EIF3A, SNRPA1, RBM14, TUBGCP4,
UBTF, U2AF1, BCL2L1, ATP6V0D1, PSMB4, CPSF3, SF3B4, DDX24, POLR3B, POLR2C, TRAPPC1, PSMA1, TBCB, GRB2, SBDS, TCP1, TUBB, TUBG1, SACM1L, RPL3, GPN1, NUTF2, MYC, SF3A3, LSM5,
LSM2, NRF1, C19orf53, ILF3, FCGR1BP, KPNB1, DHX36, RRN3, SMC5, OGDH, LONP1, PKMYT1, SNAPC4, MARS1, ZWINT, GEMIN5, MFAP1, RPP38, MCM3AP, COPS5, KIF23, LAS1L, OGT, PSMA5, TRAPPC5,
COPB1, SRSF3, HNRNPK, CDC73, EPRS1, GTF3A, SSU72, DDX49, PRPF8, TUBGCP6, MAD2L1, PMF1, SNRPD2, NLE1, YARS1, PES1, RTF2, DDOST, PWP2, CIAO2B, GMPPB, ATP6V1E1, FBXO5, TAF6, SEC61G,
TUBA1B, SF3A2, CTCF, MED4, INTS4, MEPCE, PAM16, TXNL4B, UTP20, DTYMK, WDR18, POLR2D, EIF2B3, EIF3G, PTGES3, XAB2, WBP11, ELP4, ORC6, CDC5L, ERCC3, PRELID3B, ATP6AP1, MVD, HAUS8,
COPG1, FARSB, ANAPC4, ANAPC1, LSM7, TRAPPC3, ATXN10, ELOB, YKT6, RPL19, RPL18A, DKC1, MRGBP, DDX21, PRPF38B, RPS9, TAF1C, SYMPK, PSMA4, NDOR1, TOP3A, BIRC5, SNAPC1, GTPBP4, EIF2B4,
SMC4, PCBP1, FDX2, POLR2L, PAK1IP1, SETD1A, CARS1, TLK2, PRPF40A, PGGT1B, SNUPN, SMC2, ZPR1, UPF1, CRNKL1, POLD2, EFTUD2, DCTN5, ALYREF, RPL18, PPAN, CHEK1, PFDN1, DUT, HSPA9,
CENPW, CSTF3, NAA20, PTPN23, NIFK, CLP1, RMP64, XRCC5, VCP, PRMT5, SRP19, DCP2, TIMM13, RAD51C, TICRR, RPL8, STRAP, WDHD1, RPL37A, ABCB7, KAT8, PPP1CB, NGDN, EGFR, PRELID1,
SLC7A6OS, POLE2, RPLP1, YJU2, GPKOW, PSMG3, RPL13A, INTS3, BRIX1, PHAX, HYPK, UBE2N, ARIH1, HCFC1, SNRNP70, TOP2A, RIOK2, RRP12, VARS1, RPS4X, WDR43, CDC7, SIN3A, TUBGCP5, RFC4,
ACTG1, RSL1D1, WDR1, GTF2E2, HMGCS1, ATP6V1G1, TSG101, KIN, THOC3, NAA15, NUBP1, SAP18, HJURP, RPF2, TOP1, DHX16, LSM11, CFL1, RRS1, CENPM, DNTTIP2, TTC1, SNRPB, LARS1, MVK,
SMARCAL1, CPSF2, THOC6, WDR82, GTF2H1, RABGGTB, ACTR10, BYSL, ANAPC11, CDC123, TRIAP1, DHPS, RNGTT, HEATR1, RPLP0, RPS21, DDX56, WDR25, ALG1, BUD23, COPZ1, TTI1, COG8, MED20, CLNS1A,
CDK9, RRP7A, RPS24, PPP4C, EIF3I, RPLP2, COPS4, EXOSC9, COPS6, ERCC2, RPS7, TPX2, MCM5, DCLRE1B, FOLR1, HDAC3, CENPN, PSMG1, SUGP1, SRP72, CHAF1A, PSMD4, RPL15, DNAJC9, RBM17,
MED26, UTP4, NOM1, AAMP, PSMD3, XRN2, PSMD1, LIMS3, CCT2, SPOUT1, EIF2S3, NELFCD, KRTAP4-11, DDX5, DDX10, EXOSC2, KIF18A, CDK6, POP5, CIAO3, UBA1, UTP25, PDCD11, DHX15, RFC2,
KCMF1, TPR, UPF2, HNRNPU, WDR75, CHMP3, PCNA, RAE1, RPS12, RPS3, MAD2L2, PSMC4, EDC4, ERH, DYNC1I2, RAB1A, MAK16, WDR7, SSRP1, UTP6, CHMP2A, SS18L2, CHMP7, PSMB7, MED22,
MAT2A, RNF31, GNB1L, THAP1, RPL4, PSMB2, NCBP1, TFIP11, LYRM4, PRC1, TEN1, CDIPT, POP1, HTATSF1, ABCE1, PRPF4, EXOSC8, CSNK2B, NRDE2, SDHC, POLR3K, WDR73, EIF2B5, INCENP, UBE2C,
CINP, ILF2, KARS1, NUCLEOLIN, FGFR1OP2, LIG1, MED28, DAD1, GEMIN4, RPS13, XRN1, AMD1, SNAPC2, ARMC7, LUC7L3, SNAPC3, PHB1, VPS16, NSMCE4A, PSMC6, ELAC2, ARHGEF7, GNL3, HAUS1, USP37,
FIS1, RNF4, PLRG1, SLU7, ING3, NIP7, TARS1, COG7, GNL2, TPRKB, SYVN1, AFG2B, TIMM44, MCM6, TCEAL7, SNRNP200, BRAT1, PPP1R12A, RARS1, ISG20L2, GTF2H3, NUP160, SMC1A, MBD3, MCM3,
ALDOA, DHX37, TOMM22, IGBP1, CDK12, PHF5A, DDB1, MTREX, NSA2, SAE1, IPO13, TINF2, RBBP4, ICE1, ALG11, NUDC, TP53RK, SRSF10, CCAR1, MASTL, CTC1, NELFA, SAR1A, NPLOC4, STAMBP,
MED30, PSMD14, GRWD1, GEMIN6, UBA3, RRM2, NOPCHAP1, ATP6V1H, LIAS, COPE, DDX11, SLC39A7, ABT1, XRCC3, CHCHD4, BOP1, SF3B1, TYMS, CTR9, YJU2B, ZBTB11, CTU1, HAUS3, DDX59, PLK4,
GTF2F1, SNF8, NARS1, BNIP1, MARK2, OIP5, POLR1C, PFDN2, EIF3CL, COG6, CCT5, PSMB3, CCNK, SLC39A10, RPS16, CDK7, GARS1, H2BC11, NOC2L, NCAPD3, PTPN11, SEPSECS, WARS1, SPNS1, GGPS1,
GRPEL1, SNRNP27, COG3, ORC4, H2BC4, ISY1, H2BC15, PSMD7, GTF2E1, RPL35, CDC45, SNU13, STT3A, EXOSC3, UBE2Z, SRCAP, PSMD13, NUP133, MCL1, INTS10, CENPC, PSMA3, CNEP1R1, PELO, THOC5,
TXN, FBL, EIF6, EMC7, VHL, RIOK1, H3-4, POLR3C, CENPL, EFL1, NUP155, RBM39, ARCN1, WDR70, NOSIP, PPIL4, SDAD1, SUPT6H, HINFP, ALG14, EXOSC6, DHX8, POLR3E, PPP1R7, ATP6V0B,
DHX38, EIF4A1, DDX42, RHOQ, THOC7, AFG3L2, TRAPPC11, RPL30, STX18, EWSR1, CWC22, PRPF6, GOSR2, RPS29, NSMCE3, BANP, IMP4, TUBGCP3, PPP1R11, HAUS4, NCAPH, SYT15, LIN52, GEMIN8, SKP1,
WDR3, SENP6, DDX54, ARGLU1, PSMD12, ZNF830, RPE, VPS18, NUP98, CDC42, SEC16A, DCTN6, CHAF1B, SPAG5, ZC3H13, ARPC2, NACA, GAR1, CTNNBL1, NHP2, EAF1, PPIL1, NHLRC2, H2BC3, PCBP2,
DYNLT1, TSLIG1, PHF10, POMP, NOP14, HAUS5, PDCD7, NUP43, HAUS7, HMGCR, CHD4, GUK1, ZBTB35, AATF, TOPBP1, ZNHIT2, SRSF7, RPL36A, ATR, AMBN, BUD31, GEMIN7, EXOC3, NKAP, TNPO3,
RCL1, POTEG, POLR1B, INTS2, ZNF285, TCF7, MMS22L, URI1, CNOT1, VRK1, RFC3, SLC35A2, DOLK, NEDD8, DDX18, HNRNPM, DDX39B, CTPS1, DMAP1, NUP205, RPS5, ZNF335, MCRS1, SOCS3, SHOC2,
RPL28, NIPBL, BUB1, CNOT7, TEX10, DBF4, NOC4L, POLD3, NUP88, MPHOSPH8, PDRG1, CPSF6, POLE, PALB2, GET4, NELFE, INTS7, ACTR1A, EXOSC7, POLA2, NSMCE1, CCT6A, MAPRE1, EIF1, NUF2,
KANSL2, SLC25A38, MPDU1, SNAPC5, CIAO1, BARD1, DDX6, CCND1, WTAP, CIAPIN1, MIS12, C2orf76, NUS1, HARS1, SDE2, NVL, CHST8, USE1, RPS15A, DLD, BCAS2, DNMT1, PAXBP1, DCTN2, RPS15,
EXOSC4, DARS1, ZRSR2, GAK, SLF1, PDPK1, SURF4, GET3, POT1, GGT1, PIK3C3, SEC23IP, RNMT, EIF3J, MED31, XRCC6, SEC31A, GTF3C4, UBR4, TUBA1C, PTBP1, TACC3, SCFD1, ECT2, NDC80,
PPIE, BRF2, WAC, RPS6, TELO2, SBNO1, COPS8, EIF3C, DONSON, PSMD2, NCKAP1, AHCTF1, ACTR3C, WDR12, MPHOSPH10, NOL10, ATP1A1, SF3B2, VMA22, ZBTB39, NRBP1, CDK2, AFG2A, C19orf25, RPL31,
RBMX2, ACTB, GABARAP, VMA21, TM9SF3, HNRNPH1, SRP9, RPS14, ALG1L1P, RPL26, RPSA

Cells: SCC-9 (Cancer Cell Line)
Setup: Timecourse, 18 Days
Phenotype: cell proliferation
